Organism: Homo sapiens
Source: Harmonizome dataset Carcinogenome Chemical Perturbation Carcinogenicity Signatures
Set type: small molecule perturbation
Association: gene-small molecule perturbation associations by differential expression of gene following small molecule perturbation
Measurement: gene expression by L1000 assay

Increased expression (155):
CIAO3 MLLT11 ST3GAL5 CCL2 DIPK1A TERT PPP1R13B CXCL2 ADGRE5 HOXA10 CASP2 SLC27A3 NOTCH1 KCNK1 PLSCR3 CLPX DNMT3A CCNA1 IGFBP3 SHB PTK2 GNGT1 CYCS NUDT9 ANO1
MEST KIFBP LPAR3 ADAMTS20 RPS6KA1 AGTR2 JCAD GTPBP10 SLC25A30 EPHA3 MAGEB3 ATP1B4 RIPPLY2-CYB5R4 PLA2G2F PRDM9 PSORS1C1 CFAP43 RAD21L1 TLL1 COLEC10 MAGEB4 ZFY MYEF2 NOX3 LTB
SHC1 IFNA8 PPARGC1B TEX12 NDUFAF5 ZNF493 IFNA16 OR2B2 PAPOLB POU6F2 ZNF234 PPEF2 TAF13 TEX15 KCNA4 LEFTY1 P2RX3 ZNF157 LHCGR VHL THNSL1 CCR6 OR2B6 FAM13C PBOV1
DLK2 CCDC144A TAS2R9 SLC30A4 IMPG2 ZNF80 ARSL RNF32 OR3A2 GPR85 ACOXL AGBL3 PTTG2 PCLO MLNR DHRS3 IFT54 PCDHGA11 GNRH1 ZNF471 AMOT CNTN5 MLF2 SPACA1 FOXD2
RAVER2 PURG ZNF674 OR2W1 FAM131B KIRREL1 TRIM49B ADRA1A DGKE SPRYD7 MCF2L2 BTC PRAME AP4E1 PDE6C RAB31 STON1-GTF2A1L RFPL1 GALR1 GHRH FOXE3 IFNAR1 PPARA SMAGP ZNF81
IFNA5 KNL1 VAMP5 MTMR7 LMOD1 GPR18 NPVF POU1F1 GLRA3 CPAMD8 LPA CHRNB4 ELP5 GNRHR DNAJC28 IMPG1 ZNF492 MSH4 FCN2 OR7E24 TEX13A CNTNAP3B LAMB4 IL26 NCR3
GCM2 CRYGA SLC6A16 ADAM18 RRH

Decreased expression (31):
- UGDH (UDP-glucose 6-dehydrogenase)
- SLC35F2 (solute carrier family 35 member F2)
- ZNF586 (zinc finger protein 586)
- IARS2 (isoleucyl-tRNA synthetase 2, mitochondrial)
- CDC25B (cell division cycle 25B)
- CCNB2 (cyclin B2)
- SNX11 (sorting nexin 11)
- HMGCS1 (3-hydroxy-3-methylglutaryl-CoA synthase 1)
- TLR4 (toll like receptor 4)
- GLOD4 (glyoxalase domain containing 4)
- LOC124907782 (dual specificity protein phosphatase 22)
- DNTTIP2 (deoxynucleotidyltransferase terminal interacting protein 2)
- PARP2 (poly(ADP-ribose) polymerase 2)
- HAT1 (histone acetyltransferase 1)
- PIK3R4 (phosphoinositide-3-kinase regulatory subunit 4)
- MAPK13 (mitogen-activated protein kinase 13)
- SLC25A13 (solute carrier family 25 member 13)
- HMG20B (high mobility group 20B)
- NLRP4 (NLR family pyrin domain containing 4)
- ITFG1 (integrin alpha FG-GAP repeat containing 1)
- NAV3 (neuron navigator 3)
- LMO4 (LIM domain only 4)
- TBC1D10C (TBC1 domain family member 10C)
- SNF8 (SNF8 subunit of ESCRT-II)
- TP53BP2 (tumor protein p53 binding protein 2)
- RBM14-RBM4 (RBM14-RBM4 readthrough)
- ALG9 (ALG9 alpha-1,2-mannosyltransferase)
- CETN3 (centrin 3)
- FUT8 (fucosyltransferase 8)
- WDR7 (WD repeat domain 7)
- DHX29 (DExH-box helicase 29)

Gene set: CRCGN014_HEPG2_3H:C06
caprolactam 40.0 um perturbation at 3 h in HEPG2 (Carcinogenome)
